Organism: Homo sapiens
Source: Enrichr library LINCS L1000 Chem Pert
Set type: genes differentially expressed after treatment with a drug or compound
Resource: https://clue.io/

Up-regulated or higher (46):
ADD3, CXCL12, KIF20A, CDC20, CBS, CDKN1A, APOE, YPEL5, H2AC6, CCDC92, SLC4A4, AURKA, SLC7A11, NMRK1, AKAP8L, ATF4, PDCD4, C6orf62, TRIM22, SH3BGRL, GABARAPL1, CDKN1B, KRT17, ERBB3, EPHX2,
GRAMD2B, FOXO4, EFEMP1, ZNF91, YKT6, DDB2, CCNG2, ACAA1, ID2, CCNG1, DDX3Y, ABAT, TM4SF4, TWF2, LONP2, GAS6, NUPR1, PDGFC, HMGCS2, CTSG, SESN1

Down-regulated or lower (67):
AHR ASPN CADM1 CCL20 CD200 CDC25A CDC7 CDCA4 CELF2 CMAHP COL6A3 CXADR CXCL10 CXCL13 CXCL14 CYP4B1 DCN DPYSL3 DTL DUSP6 FCER1A FEN1 FOSL1 GEM GLRX
GNAS GUCY1A1 HK2 HMGA2 ICAM1 IER3 IFI44L IGL JCHAIN KRT18 LAMP5 LXN LYZ MAGEB2 MARCKSL1 MCM4 MICAL2 MSH2 NME1 ODC1 PCP4 PHLDA2 PNP POLE2 POU2AF1
PPOX PTMA RGS5 RPIA RRM2 RRS1 RTN1 SERPINA1 SLC20A1 SLIRP SPTAN1 TCF4 TM4SF1 TMEM158 TPPP3 UGDH XIST

Set: LJP006 HEPG2 24H-AZD-7762-10
